Organism: Homo sapiens
Source: Enrichr library LINCS L1000 Chem Pert
Set type: genes differentially expressed after treatment with a drug or compound
Resource: https://clue.io/

Up-regulated or higher (63):
ZNF91, STAP2, TPD52, CEACAM6, CDH1, CRYAB, CSRP2, NDN, HOMER2, CTSV, IFI6, PLCB4, RBKS, TSPAN8, SERPINE2, AEBP1, SCNN1A, SLC27A2, SERPINB6, SDC2, DDX3Y, RETREG1, ARL3, IL6ST, FYB1,
EIF5A, PLBD1, ARL6IP5, GJA1, HACD1, CKB, BACE2, NTS, CD44, FABP1, FAM162A, RPS26, CGA, PHYH, PLA1A, BEX1, SORD, MAOA, NME4, TSPAN7, AGR2, IFITM1, NME5, CCND2, VWA5A,
SPINT2, FKBP1B, STK39, HAL, EIF2S3, ME1, RPS4Y1, CD81, LIMA1, NEBL, LXN, TSPAN13, COBL

Down-regulated or lower (117):
SPRY2, TSC22D1, RPL10, ZFP36, ISG20L2, SFRP1, CSRNP2, SLC30A1, TFAP2A, PMAIP1, WEE1, HOXA5, BTG2, SERTAD2, CDC25A, DEPP1, FJX1, SLC38A1, PELI1, TRIB2, XIST, DKK1, GABRP, FZD7, KLF9,
PFKFB3, DUSP5, CKS2, TENT4A, TIPARP, ATF3, SCGB2A2, NOTCH2NLA, ID1, NET1, IER2, JUN, HSPA13, CCL5, BHLHE40, HSPA6, MCL1, TSC22D2, PLK2, WT1, NRIP1, CDKN1B, LRIG1, DUSP6, CEBPD,
PDGFA, MYBL1, SPRY1, PEG10, IER5, HES1, GAS1, DNAJB1, KLK5, BAMBI, ZFAND5, ZCCHC2, HNRNPDL, ABL1, SOBP, NFKBIA, SNAI2, MAT2A, CDCA4, CRABP1, HJURP, CDC42EP4, TRIB3, HBEGF, SGK1,
JCHAIN, DUSP1, TNFAIP2, AHR, SLC38A2, SLC20A1, PHLDA1, CCNF, DDIT4, CEBPB, CD24, ARID4B, NFIL3, SERPINE1, LYPD1, PDE4B, TGIF1, MYC, MTF2, DUSP4, PTGER4, USP1, SHB, TSKU, KEAP1,
GADD45A, EIF5, DYRK2, KLF6, FOSL1, TP53BP2, PHC2, SUV39H1, CDKN2AIP, ZFP36L1, CITED2, RGS2, RHOB, POGK, ZFP36L2, SMAD3, TSC22D3

Set: LJP006 MCF10A 3H-PHA-793887-10
